TAK-733_J82
Homo sapiens, Harmonizome dataset Tahoe Therapeutics Tahoe 100M Perturbation Atlas

TAK-733 perturbation in J82 cell line (Tahoe Therapeutics)

Set type: drug perturbation
Association: gene-drug perturbation associations by differential expression of gene following drug perturbation
Measurement: gene expression by RNA-seq

Increased expression (100):
- SERPINE1 (serpin family E member 1)
- MYH9 (myosin heavy chain 9)
- PLOD2 (procollagen-lysine,2-oxoglutarate 5-dioxygenase 2)
- HSP90AA1 (heat shock protein 90 alpha family class A member 1)
- FLNA (filamin A)
- PODXL (podocalyxin like)
- FLNB (filamin B)
- NAV2 (neuron navigator 2)
- GAPDH (glyceraldehyde-3-phosphate dehydrogenase)
- ASPH (aspartate beta-hydroxylase)
- SMAD3 (SMAD family member 3)
- PABPC1 (poly(A) binding protein cytoplasmic 1)
- SET (SET nuclear proto-oncogene)
- EXT1 (exostosin glycosyltransferase 1)
- EEF2 (eukaryotic translation elongation factor 2)
- ACTG1 (actin gamma 1)
- PLEC (plectin)
- B2M (beta-2-microglobulin)
- CD44 (CD44 molecule (IN blood group))
- TRIO (trio Rho guanine nucleotide exchange factor)
- MT2A (metallothionein 2A)
- HSP90AB1 (heat shock protein 90 alpha family class B member 1)
- FTH1 (ferritin heavy chain 1)
- LDHA (lactate dehydrogenase A)
- TLE4 (TLE family member 4, transcriptional corepressor)
- HSPD1 (heat shock protein family D (Hsp60) member 1)
- ANXA2 (annexin A2)
- HEG1 (heart development protein with EGF like domains 1)
- HSPA8 (heat shock protein family A (Hsp70) member 8)
- RNF213 (ring finger protein 213)
- LOC112694756 (uncharaterized LOC112694756)
- PRRC2C (proline rich coiled-coil 2C)
- HNRNPA2B1 (heterogeneous nuclear ribonucleoprotein A2/B1)
- HUWE1 (HECT, UBA and WWE domain containing E3 ubiquitin protein ligase 1)
- NDRG1 (N-myc downstream regulated 1)
- ACTN1 (actinin alpha 1)
- MSN (moesin)
- MACF1 (microtubule actin crosslinking factor 1)
- KRT8 (keratin 8)
- TIPARP (TCDD inducible poly(ADP-ribose) polymerase)
- PKM (pyruvate kinase M1/2)
- DCBLD2 (discoidin, CUB and LCCL domain containing 2)
- HNRNPA1 (heterogeneous nuclear ribonucleoprotein A1)
- DST (dystonin)
- MKI67 (marker of proliferation Ki-67)
- STC2 (stanniocalcin 2)
- VEGFA (vascular endothelial growth factor A)
- TENM3 (teneurin transmembrane protein 3)
- LAMC1 (laminin subunit gamma 1)
- STAT1 (signal transducer and activator of transcription 1)
- PTK2 (protein tyrosine kinase 2)
- SEPTIN9 (septin 9)
- ITGA3 (integrin subunit alpha 3)
- MICAL2 (microtubule associated monooxygenase, calponin and LIM domain containing 2)
- PRRC2A (proline rich coiled-coil 2A)
- IL6ST (interleukin 6 cytokine family signal transducer)
- ERBIN (erbb2 interacting protein)
- DYNC1H1 (dynein cytoplasmic 1 heavy chain 1)
- FUS (FUS DNA/RNA binding protein)
- SRRM2 (serine/arginine repetitive matrix 2)
- SPTBN1 (spectrin beta, non-erythrocytic 1)
- ZNF841 (zinc finger protein 841)
- DNAJA1 (DnaJ heat shock protein family (Hsp40) member A1)
- ENO1 (enolase 1)
- LPP (LIM domain containing preferred translocation partner in lipoma)
- KTN1 (kinectin 1)
- CD59 (CD59 molecule (CD59 blood group))
- EIF4G1 (eukaryotic translation initiation factor 4 gamma 1)
- NCOR2 (nuclear receptor corepressor 2)
- KRT18 (keratin 18)
- TEAD1 (TEA domain transcription factor 1)
- PDLIM5 (PDZ and LIM domain 5)
- PHLDB2 (pleckstrin homology like domain family B member 2)
- HSPH1 (heat shock protein family H (Hsp110) member 1)
- TXNRD1 (thioredoxin reductase 1)
- ASAP1 (ArfGAP with SH3 domain, ankyrin repeat and PH domain 1)
- MAP4K4 (mitogen-activated protein kinase kinase kinase kinase 4)
- BHLHE40 (basic helix-loop-helix family member e40)
- YBX1 (Y-box binding protein 1)
- HIVEP2 (HIVEP zinc finger 2)
- RUNX1 (RUNX family transcription factor 1)
- PRKDC (protein kinase, DNA-activated, catalytic subunit)
- PLSCR1 (phospholipid scramblase 1)
- PRRC2B (proline rich coiled-coil 2B)
- INTS6 (integrator complex subunit 6)
- CEP250 (centrosomal protein 250)
- TPM3 (tropomyosin 3)
- FTL (ferritin light chain)
- RAD23B (RAD23 nucleotide excision repair protein B)
- NONO (non-POU domain containing octamer binding)
- LIMA1 (LIM domain and actin binding 1)
- NEDD4L (NEDD4 like E3 ubiquitin protein ligase)
- GBE1 (1,4-alpha-glucan branching enzyme 1)
- FARP1 (FERM, ARH/RhoGEF and pleckstrin domain protein 1)
- CALD1 (caldesmon 1)
- SYNE2 (spectrin repeat containing nuclear envelope protein 2)
- TNIP1 (TNFAIP3 interacting protein 1)
- LOC102724023 (glutamine amidotransferase class 1 domain containing 3B)
- CRIM1 (cysteine rich transmembrane BMP regulator 1)
- EIF4G2 (eukaryotic translation initiation factor 4 gamma 2)

Decreased expression (100):
NALF1 ABI3BP HSPA5 CXCL8 ATP13A3 GLIS3 FN1 NAMPT PHACTR1 SCD MMP12 ARF4 LOX HSP90B1 GOLGA4 DLG1 WSB1 ZEB2 NFKBIZ PLIN2 CTSD TAF1D TNFAIP3 NOP58 ZCCHC7
SPAG9 KMT2E NPEPPS POSTN OSMR RBMS3 SRP54 PIK3C2A CCNL1 TRPM7 CCBE1 ARFGEF2 TMEM41B MON2 TMEM263 RAB5A TMEM165 ADAMTS6 SUCO ZNF804A DIPK2A LCORL PTX3 ECT2 SEC24A
UFM1 HP1BP3 UBE2V1 LMAN1 ERO1A RBPJ ZMYM2 S100A6 MARCHF6 CEP350 FNBP4 HLA-A USP3 VMP1 RPS6KC1 RABGEF1 UGCG HILPDA COPB1 NRG1 RBM25 RLF EIF2A TGFB2 COG5
WDR45B RBM39 ITGBL1 SLC25A36 ZMYND8 UBA6 PIBF1 COLEC10 DPM1 COPB2 CAPZA1 DTNA COG6 FBXO42 AP3B1 U2SURP DIS3 GNAS CBFA2T2 COL5A2 KDM3A TRA2A RAI14 KDM2A DPYD
